Organism: Homo sapiens
Source: Enrichr library RNAseq Automatic GEO Signatures Human
Set type: genes differentially expressed between conditions of a GEO RNA-seq study

Up-regulated or higher (250):
ABCC2, ABHD2, ACTG1P11, ACTG1P2, ACTG2, ADAM19, ADAMTS9, AHNAK, AMOTL1, ARHGEF9, ARL6IP6, ATXN7, AXIN2, B3GNT5, B4GALT6, BABAM1, BAGE2, BICC1, BICD1, BMP8B, BMS1P9, C21orf91, C22orf46P, CACHD1, CACNG8,
CAPRIN2, CARD19, CAV1, CAVIN1, CAVIN3, CD9, CDH2, CELF2, CHADL, CHKB-CPT1B, CHST7, CIAO2A, CLASP1, CNP, COBLL1, COL5A3, COL9A2, CRACD, CRYBG1, CSAG1, CT45A10, CT45A5, CTD-2021K4.1, CTSD, CUBN,
CX3CL1, DCPS, DDB2, DHFR2, DIPK1A, DLX1, DNAJC6, DOCK4, DOCK5, DST, EHBP1, EID1, ELK3, ELOVL2, ENHO, EPB41L2, EPHA3, EXOSC10, FAM120C, FAM157A, FAM161A, FAM32A, FAM86DP, FGFR1OP2, FHL2,
FHOD1, FMNL2, FRMD5, FRMD6, FUT8, GAS7, GLI3, GNG2, GNL3, GPAT3, GPX1, GRIK2, GRK3, GULP1, GXYLT2, HACD1, HAPLN3, HHEX, HMGA2, HOXA3, HOXB2, HOXC4, HPS5, HSPA8P1, HSPA8P8,
HSPB8, IFI44, IGFBP5, IGSF3, ITGA4, ITGA6, ITGA9, ITGB3, ITPRIPL1, JAG1, KAT2B, KCNN2, LDLRAP1, LEF1, LEPROT, LIAT1, LOXL2, LOXL3, LPCAT2, LPXN, LRCH3, LZTS1, MAGEA2, MAGEA3, MAGEF1,
MANEAL, MAP2K6, MC1R, MDFIC, ME1, MICALL2, MMP16, MPZ, MYO18A, MYO5A, NAV1, NBPF26, NDN, NEFL, NEK1, NFATC2, NHSL1, NTN1, OAF, OARD1, OGG1, OPRD1, OTX1, OXSR1, PCDHB2,
PCDHB5, PDK2, PHF19, PHF2P2, PHLDA2, PIK3R3, PITPNM2, PLP1, PLPP3, POPDC3, PPFIA1, PPP1R14C, PPP4R2, PREP, PREX1, PRKAR2B, PRRX1, PRSS23, PRUNE2, PSMD5, PXN, QRICH1, RAB13, RAB5A, RARB,
RASSF8, RDX, REXO2, RHOB, RHPN2, RIN3, RND3, RNF125, RNF182, RNF19B, ROGDI, RP11-566K11.2, RP4-669L17.8, RPP25, RPUSD3, RUNX1, RWDD4P2, S100B, SELENOT, SEMA3C, SEMA6B, SERTAD2, SESN3, SH2B3, SH3KBP1,
SLC16A10, SLC26A2, SMARCB1, SNAI2, SOHLH2, SOX5, SPATS2L, SPSB1, STAM, STEAP1B, STEAP3, STIMATE-MUSTN1, SUMO3, SVIL, SYK, SYT11, TANC1, TBX3, TEAD1, TENM3, TFAP2C, TFCP2, TGFBR2, THEM4, THUMPD3,
TMEM131, TMEM145, TMEM51, TNC, TOX2, TP73, TPM4, TRIM9, TRPM2, TRPM8, TTLL4, TTLL5, UBA3, UBB, UBL7, UGDH, UGT2B7, USP53, UTRN, VIM, VSIG10L, ZCCHC17, ZFHX4, ZNF296, ZNF654

Down-regulated or lower (250):
GIT1, KLHL29, PWWP3B, TMEM108, ENTPD1, MATCAP2, PPP2CB, SOS1, FABP3, PTPRR, FLT4, ANTKMT, NUP210, NSUN5P2, CDKN1A, MAFK, PRDM13, DEF6, STX6, DUS1L, ADRA2A, PAXX, SIGMAR1, LPL, NFIL3,
ADAM23, NSUN5, IER5L, IFI30, BACE1, FZD9, CISD3, ESX1, FADS2, OLIG2, HES4, PDLIM3, FUCA2, WDR36, TTC13, TOR4A, ZNHIT2, GGH, SYNGR1, WWC3, NRROS, PRKAA2, ZNF284, SLC7A8, SLC39A14,
DBNDD1, TNRC6C, FOXK2, TMEM268, SCARF2, POLR3D, WHRN, PSD3, TWIST1, BTBD3, GZF1, NFIA, PLCXD1, AL365273.1, PCDH20, CD36, RPS6KA3, PTER, SLIT2, HUNK, LAPTM4B, CTSZ, ELOVL5, HOXD1, TMC8,
UROS, BAIAP2L2, PLPBP, ATXN7L3, NEURL1B, PWWP2B, SLC39A4, CEBPA, RIMS4, GSTM3, VGF, NUDT5, FRMD3, GPSM1, ODR4, CTXN1, EPN1, PNMA6B, EPHA2, ZNF620, LRRC4B, MAPK8IP2, CNTFR, SP8, NELL2,
KIF1A, SH3TC1, DDN, RAB14, JAG2, COX8A, TRAF4, PANX2, NR4A3, CDC42EP1, MIR9-1HG, OLIG1, DIO2, FLRT2, WFDC1, VEGFC, CYB561, MAL2, MACROH2A2, FREM1, VEGFB, ZIC3, PAWR, CAMKV, SH2D5,
ZNF121, CD81, ARHGAP39, KCNQ4, PPEF1, GEM, PAPSS2, PAQR7, LOX, CCDC88C, NR0B1, VLDLR, MGAT4A, SLIT1, SLC46A1, TESK1, EHMT1, POLR1F, AFDN, ERVMER34-1, MAPK9, ZBTB45P2, RHBDD2, CKB, SYNGR2,
ATP6V1H, TMEM192, BEX3, MIEN1, SQLE, SYNJ2, PPP2R2A, TRHDE, KCNK1, CSRNP2, GBA2, ABHD18, RGS14, AGMAT, EBPL, TMEM98, HSPA4L, POLD2, CITED1, FAM89B, ESRRA, FLAD1, AGPAT5, LEPROTL1, GFOD1,
ATP2A3, GATA3, DUSP8, GRIP1, SSBP4, LHX6, PLCB2, SUPT20H, SLC25A25, CENPV, C1QTNF2, RBM18, LDLRAD4, C1orf21, TUSC3, ZNF331, ZBTB34, PAQR5, ABLIM1, GTF2IRD1, UBE3C, RGS16, JPH2, PRKAR1B, SLC8A1,
TCEA1, ADAM9, ASAH2B, APBA2, FAAP100, LRRC8B, SLITRK4, ZNF783, STUB1, LGI2, UQCC4, DDAH1, NAT10, KISS1R, TEX15, SORT1, CXADR, ZNF138, IER5, PDGFC, ALG8, NRSN2, CDK5R1, ZNF8, XK,
CBARP, FERMT1, HPSE, MXRA7, SMARCD3, EMB, PMPCA, KCTD12, SLC25A1, LSM4, PTP4A3, FAM110B, HOXC8, TMEM86B, ENTR1, GOLM2, GNAI1, EPOP, RETREG1, KIF26B, TAOK3, PRXL2A, TMUB1, FUT9, LRRC14

Gene list: Uveal Melanoma Treated Fr900359 GSE103761 1
Study: GSE103761
